CPC006 HA1E 24H-gemcitabine-0.08
Homo sapiens, Enrichr library LINCS L1000 Chem Pert

Set type: genes differentially expressed after treatment with a drug or compound
Resource: https://clue.io/

Up-regulated or higher (58):
- DNASE1L1 (deoxyribonuclease 1 like 1)
- ASXL2 (ASXL transcriptional regulator 2)
- ULK2 (unc-51 like autophagy activating kinase 2)
- LSM14A (LSM14A mRNA processing body assembly factor)
- INHBA (inhibin subunit beta A)
- ETF1 (eukaryotic translation termination factor 1)
- SLCO5A1 (solute carrier organic anion transporter family member 5A1)
- ADIPOR1 (adiponectin receptor 1)
- RBMX (RNA binding motif protein X-linked)
- MARS1 (methionyl-tRNA synthetase 1)
- PRDM2 (PR/SET domain 2)
- PPP1R7 (protein phosphatase 1 regulatory subunit 7)
- LOC440434
- NR0B1 (nuclear receptor subfamily 0 group B member 1)
- TGM1 (transglutaminase 1)
- SNX11 (sorting nexin 11)
- BRCA2 (BRCA2 DNA repair associated)
- NFATC3 (nuclear factor of activated T cells 3)
- ATG4A (autophagy related 4A cysteine peptidase)
- EID1 (EP300 interacting inhibitor of differentiation 1)
- SOD2 (superoxide dismutase 2)
- CACNA1G (calcium voltage-gated channel subunit alpha1 G)
- MTERF3 (mitochondrial transcription termination factor 3)
- METTL16 (methyltransferase 16, RNA N6-adenosine)
- G3BP1 (G3BP stress granule assembly factor 1)
- MVB12B (multivesicular body subunit 12B)
- TMPRSS5 (transmembrane serine protease 5)
- CD320 (CD320 molecule)
- CD86 (CD86 molecule)
- KAZN (kazrin, periplakin interacting protein)
- LST1 (leukocyte specific transcript 1)
- DIPK2B (divergent protein kinase domain 2B)
- ARL6IP1 (ARL6 interacting reticulophagy regulator 1)
- ABHD2 (abhydrolase domain containing 2, acylglycerol lipase)
- CD8A (CD8 subunit alpha)
- RFX1 (regulatory factor X1)
- COL4A1 (collagen type IV alpha 1 chain)
- LRPAP1 (LDL receptor related protein associated protein 1)
- ATP2B2 (ATPase plasma membrane Ca2+ transporting 2)
- NUMA1 (nuclear mitotic apparatus protein 1)
- HNRNPH2 (heterogeneous nuclear ribonucleoprotein H2)
- SPINK2 (serine peptidase inhibitor Kazal type 2)
- PTMA (prothymosin alpha)
- DNAI2 (dynein axonemal intermediate chain 2)
- PAH (phenylalanine hydroxylase)
- CAPZA2 (capping actin protein of muscle Z-line subunit alpha 2)
- ADRA1A (adrenoceptor alpha 1A)
- ITSN1 (intersectin 1)
- SQLE (squalene epoxidase)
- TPI1 (triosephosphate isomerase 1)
- NMT1 (N-myristoyltransferase 1)
- DUSP7 (dual specificity phosphatase 7)
- SPPL2B (signal peptide peptidase like 2B)
- C6orf62 (chromosome 6 open reading frame 62)
- RFPL2 (ret finger protein like 2)
- DCUN1D4 (defective in cullin neddylation 1 domain containing 4)
- STK39 (serine/threonine kinase 39)
- ATG9A (autophagy related 9A)

Down-regulated or lower (70):
- DMWD (DM1 locus, WD repeat containing)
- CWC25 (CWC25 spliceosome associated protein)
- ZSCAN18 (zinc finger and SCAN domain containing 18)
- DPYD (dihydropyrimidine dehydrogenase)
- NOSIP (nitric oxide synthase interacting protein)
- ANXA11 (annexin A11)
- FAM163A (family with sequence similarity 163 member A)
- ERBB2 (erb-b2 receptor tyrosine kinase 2)
- HSBP1 (heat shock factor binding protein 1)
- PAX8 (paired box 8)
- ZNF83 (zinc finger protein 83)
- RAI14 (retinoic acid induced 14)
- ERG (ETS transcription factor ERG)
- ABCG4 (ATP binding cassette subfamily G member 4)
- GNAI2 (G protein subunit alpha i2)
- DPT (dermatopontin)
- ATP2C1 (ATPase secretory pathway Ca2+ transporting 1)
- DDX19A (DEAD-box helicase 19A)
- BBIP1 (BBSome interacting protein 1)
- PPP2R5D (protein phosphatase 2 regulatory subunit B'delta)
- AGK (acylglycerol kinase)
- TANC2 (tetratricopeptide repeat, ankyrin repeat and coiled-coil containing 2)
- DKFZP434A062 (uncharacterized LOC26102)
- GGA2 (golgi associated, gamma adaptin ear containing, ARF binding protein 2)
- ISYNA1 (inositol-3-phosphate synthase 1)
- BEX4 (brain expressed X-linked 4)
- LYRM1 (LYR motif containing 1)
- BCAT2 (branched chain amino acid transaminase 2)
- GM2A (ganglioside GM2 activator)
- ARHGEF18 (Rho/Rac guanine nucleotide exchange factor 18)
- GJB3 (gap junction protein beta 3)
- PTGES (prostaglandin E synthase)
- GOLGB1 (golgin B1)
- APOE (apolipoprotein E)
- ZSCAN5A (zinc finger and SCAN domain containing 5A)
- CDC14A (cell division cycle 14A)
- CAPRIN2 (caprin family member 2)
- ALDH3A2 (aldehyde dehydrogenase 3 family member A2)
- EPOR (erythropoietin receptor)
- GULP1 (GULP PTB domain containing engulfment adaptor 1)
- CHEK1 (checkpoint kinase 1)
- COL8A1 (collagen type VIII alpha 1 chain)
- ADAM18 (ADAM metallopeptidase domain 18)
- DHRS2 (dehydrogenase/reductase 2)
- PFKL (phosphofructokinase, liver type)
- DICER1 (dicer 1, ribonuclease III)
- ZNF821 (zinc finger protein 821)
- CLTB (clathrin light chain B)
- SRCAP (Snf2 related CREBBP activator protein)
- ARL4C (ARF like GTPase 4C)
- PPP1R16B (protein phosphatase 1 regulatory subunit 16B)
- DNAJC6 (DnaJ heat shock protein family (Hsp40) member C6)
- APBA1 (amyloid beta precursor protein binding family A member 1)
- C10orf95 (chromosome 10 open reading frame 95)
- AP1S1 (adaptor related protein complex 1 subunit sigma 1)
- PIN1P1 (peptidylprolyl cis/trans isomerase, NIMA-interacting 1 pseudogene 1)
- CARTPT (CART prepropeptide)
- CHRNA6 (cholinergic receptor nicotinic alpha 6 subunit)
- ZSCAN2 (zinc finger and SCAN domain containing 2)
- B9D2 (B9 domain containing 2)
- PTGER4 (prostaglandin E receptor 4)
- CRISP1 (cysteine rich secretory protein 1)
- DSCR4 (Down syndrome critical region 4)
- AKR1C1 (aldo-keto reductase family 1 member C1)
- DTX2 (deltex E3 ubiquitin ligase 2)
- CD4 (CD4 molecule)
- ADAMTS9 (ADAM metallopeptidase with thrombospondin type 1 motif 9)
- TALDO1 (transaldolase 1)
- CALHM2 (calcium homeostasis modulator family member 2)
- RPP38 (ribonuclease P/MRP subunit p38)
